# CPC017 NPC 24H-dy131-10.0

Organism: Homo sapiens
Source: Enrichr library LINCS L1000 Chem Pert
Set type: genes differentially expressed after treatment with a drug or compound
Resource: https://clue.io/

Up-regulated or higher (15):
- RASA1 (RAS p21 protein activator 1)
- IL12A (interleukin 12A)
- DDB2 (damage specific DNA binding protein 2)
- NR2E1 (nuclear receptor subfamily 2 group E member 1)
- ATP2B3 (ATPase plasma membrane Ca2+ transporting 3)
- NCR3 (natural cytotoxicity triggering receptor 3)
- CDC14B (cell division cycle 14B)
- NFIB (nuclear factor I B)
- NPAS1 (neuronal PAS domain protein 1)
- DECR2 (2,4-dienoyl-CoA reductase 2)
- CALHM2 (calcium homeostasis modulator family member 2)
- CTSE (cathepsin E)
- WASHC3 (WASH complex subunit 3)
- PATJ (PATJ crumbs cell polarity complex component)
- ODR4 (odr-4 GPCR localization factor homolog)

Down-regulated or lower (33):
EXOC7 FFAR2 GNAS AVEN HMBS EPHB3 FOLH1 DPT TSEN2 FAM222B KHDC4 REX1BD DDX19A GABRG2 GOLGB1 CLDN11 ERG GTPBP4 CORO1A GFER DLEC1 ZNF586 DEPDC5 CAMK2A PNKP
RBM15B ITFG2 CACYBP CRB1 IFNA2 EGOT PGRMC1 PLXNA1
